Organism: Homo sapiens
Source: Enrichr library LINCS L1000 Chem Pert
Set type: genes differentially expressed after treatment with a drug or compound
Resource: https://clue.io/

Up-regulated or higher (37):
ABAT ALDOC CCL2 CCL20 CYP1B1 CYP51A1 DHCR7 DMTF1 EBP EEF1A2 EFEMP1 FABP4 FDFT1 HMGCS1 IL32 INSIG1 LDLR MSMO1 NELL2 NFIB NPTX2 NTRK2 PCOLCE2 PDGFC PHLDA2
PLA2G2A SCD SLC16A1 SMARCD3 SQLE TIAM1 TIMP1 TIPARP TSPAN7 TUBA1A UBE2J1 WIF1

Down-regulated or lower (37):
AQP3, CALB1, CDH11, CEACAM6, CEP57, CGA, COL3A1, COL4A1, CP, CRISP3, CXCL1, CXCL8, EHD3, F3, HBB, HEBP1, HOXB7, IGFBP4, IGFBP5, INPP4B, LAMB1, LTBP1, LXN, MAPK13, NEFL,
NR2F2, NR3C1, PRF1, SGK1, SIK1, SNAP25, TFPI2, TNS3, TPBG, TPM4, VTCN1, WWTR1

Set: LJP005 A549 24H-SU-11274-3.33
